Tubaic-Acid
Homo sapiens, Enrichr library LINCS L1000 Chem Pert Consensus Sigs

Set type: genes differentially expressed after treatment with a drug or compound
Resource: https://maayanlab.cloud/sigcom-lincs/#/Download

Up-regulated or higher (248):
RRS1, KRT16, CAPN3, PLXDC1, BMP4, AHNAK2, FGFBP1, ETS2, KANK1, DEFB1, MMP9, TACSTD2, SET, G3BP1, CALML3, IFI16, SPRY1, OXA1L, EPB41L4B, LCN2, TNFSF10, EREG, RGS1, RBM34, COL1A2,
TMEM45A, FAM107A, CAV2, MME, FN1, PTPRK, ZIC1, SAMSN1, TP63, CCL19, CXCL12, IFRD2, GREM1, TGFBR2, LOX, ST6GAL1, PLXNA1, FGF13, MDK, AEBP1, ADH5, KLK8, MRPL15, TMC5, DOK5,
DSC1, PERP, CLEC2B, CFB, SRPX, FABP4, TOR1A, CALR, OLFML3, SLC22A4, CSRP2, PPP1R3C, KRT5, POSTN, AQP3, TMEM176A, SERPINB2, FABP5, TUBB6, MTUS1, KLK11, CXCL9, MMD, PDLIM4, RAPGEF5,
RARRES1, ATP2A2, SPINK5, SELENOW, MUC16, GTPBP8, PTPRZ1, PIK3C2B, IKBKE, CYBRD1, CRYBG1, HSD17B6, GJA1, GAS1, POLR2K, KRT6B, LAPTM5, MRPS16, SPAG1, DNAJB6, LY6D, GPNMB, PTGDS, SPRR1B, BASP1,
MFAP5, FST, AUTS2, SOX11, MAOB, ACADM, ATF3, SLC35D1, KRT1, NT5E, PLN, F3, IGF2BP3, PRAME, SCD5, SORBS3, RNASE1, MFAP4, CANT1, CAV1, AREG, DSG1, APOD, ISL1, MPZL2,
ABCA1, CYCS, COL3A1, ACKR4, LUM, RPIA, UQCRB, NES, SERPINB3, ASPA, NDUFA6, TRIM2, ARHGDIB, PNISR, PLEKHA1, PRKRA, WWP1, ABCG1, IL33, BACH2, NOP16, SORBS1, PCK1, EPN2, NETO2,
TCN1, EIF5A, FBLN1, RGCC, CELSR1, CARD10, SIGMAR1, GALNT6, LPAR1, COL6A2, PUDP, DNAJC9, TRIM29, COL17A1, HNRNPAB, CEACAM1, ASPN, RFTN1, ALDOB, KLK10, EFEMP1, SLC35B1, DCHS1, MEIS1, ARG1,
MTRR, CYP4B1, LRIG1, HMGA1, ADAMDEC1, DMD, PBLD, DKK1, MFNG, TUBB2A, ITM2A, GIMAP5, TSPAN8, TMEM158, IVNS1ABP, SLC3A1, CPB1, CA2, SOCS2, KLK7, TPPP3, MGLL, CXCL14, BBOX1, COL6A3,
MFAP2, FCGBP, OSBPL3, OAT, HSPA4, SLIRP, KRT14, CYBA, MEIS2, MRPL23, KRT6A, TCL1A, SNAI2, AGTR1, TSPYL5, SOD2, FOLR1, TEK, ADH1B, PALMD, CHCHD7, ADH1C, CRELD2, C1S, FMO2,
S100A14, LPL, ANG, SRM, ITGA6, IMPDH2, GOT2, S100P, CRABP2, SPRR1A, CRISP3, RPL10, C7, APOL3, HIGD2A, SCD, MSMB, DDX21, MGAM, MCM4, OPHN1, MECOM, HOXC6

Down-regulated or lower (242):
ABAT, ABCA3, ACSL1, ACTB, ADAM10, ADAR, ADCY9, AKR1C1, AKR1C2, AKR1C3, AKR7A2, ALDOC, AMIGO2, ANK3, ANKRD10, ANXA6, AP2B1, APLP2, ARHGAP44, ARHGEF3, ARL6IP5, ARMCX3, ARMCX6, ASNS, ATP6V1D,
BANK1, BCAS3, BEX1, BRD2, BTBD3, CADM1, CAPNS1, CAPZB, CBS, CCDC86, CCDC88A, CCDC92, CCK, CCNB1, CCNG2, CD55, CD86, CD99, CDC42, CDC42EP3, CDR2, CHN2, CITED2, CKB, CLASRP,
CLEC11A, CLGN, CNOT4, CPD, CST3, CTSA, CTSE, CX3CR1, CXCL13, CXCL8, CYP11A1, CYP1B1, DAPK3, DDAH1, DDIT4, DHRS2, DIO2, DNAJB2, DNAJC12, DNAJC7, DSTN, DUOX2, DUSP5, E2F2, EAF2,
EDEM1, EFHD1, EPS15, ESYT1, F13A1, FAM13A, FAM169A, FBXW7, FCGR2A, FDPS, FIG4, FOS, FOXO4, FUCA1, G6PD, GCLM, GLB1L2, GLIPR1, GNAS, GOLGA8H, GOLM1, GRAMD1B, GSTM3, GTF2H4, GTPBP2,
HACD1, HACD3, HBB, HDAC9, HERC5, HMGCS1, HMOX1, HPCAL1, HS3ST1, HSPA8, IFI44, IFI6, IFIT1, IFIT3, IPCEF1, ISG15, ITGAL, ITPR1, JCHAIN, KBTBD11, KDM3A, KLRF1, KRT18, KRT7, KYNU,
LCP1, LIMCH1, LMBRD1, LYST, MAP2K6, MAP7, MAPT, MCOLN1, METRN, MICB, MS4A6A, MSMO1, MX1, MX2, NAGK, NAP1L2, NBPF10, NCF2, NDNF, NDRG1, NEDD9, NEU1, NLK, NMB, NOTCH2,
NPC1, NPTX2, NSF, OPN3, OSER1, PAK1, PDGFC, PEG3, PELO, PF4, PFKP, PGAM1, PLAAT3, PLD3, PLEKHB2, PLIN3, PPBP, PRKACB, PRKCB, PRKCZ, QPCT, QTGAL, RAB11FIP1, RAB9A, RAD23B,
RANBP9, RAP1GAP2, RBM47, RCBTB1, REPS2, RHOB, RIT1, RLF, RNF103, RRBP1, RSAD2, RTN3, S100A10, SC5D, SCGB2A2, SEC24D, SELENOP, SERPINE2, SERTAD2, SFTPA2, SFTPB, SFTPC, SGCB, SIDT2, SLC33A1,
SLC34A2, SLC7A11, SMYD3, SNX11, SPINK2, SPINT2, SPTSSA, ST3GAL4, STAM, STAR, STAT4, STK26, STUB1, TAF15, TBCB, TCAF1, TDRD7, TENM1, TENT5A, TFF1, TIPARP, TMEM14A, TNIP1, TOB1, TPP1,
TRIM36, TSPAN13, TTLL7, TUBB4A, TWIST1, TXNDC9, UBB, VAPA, VCAM1, VIM, VLDLR, VPS72, ZFAND3, ZNF217, ZNF43, ZNF85, ZNF91
